Organism: Homo sapiens
Source: Harmonizome dataset NIBR DRUG-seq U2OS MoA Box Gene Expression Profiles
Set type: drug perturbation
Association: gene-drug perturbation associations by differential expression of gene following drug perturbation
Measurement: gene expression by RNA-seq

Increased expression (219):
RPL13A, RPL28, RPS5, PHPT1, RPS18, C19orf33, FAU, RPS11, MYL2, RPL18A, MT2A, RPLP2, TIMP1, RPL35, RPL18, RPL37, MRPL13, RPS15, RPS3, BLOC1S1, NNMT, RPL15, UBA52, SSR4, C12orf57,
RPS9, MZT2B, RPLP1, RPS16, RPLP0, RPL36, RHOC, EEF1D, RPS17, RPL10A, LGALS1, SERF2, KRT18, GPX4, GUK1, ELOB, CST3, IFITM3, RPS10, ATP6V0B, GSTP1, TMEM160, RPS2, ARPC4-TTLL3, SCAND1,
MZT2A, TRIP6, S100A9, COX6B1, RACK1, RPL8, PPP1R14B, CMTM3, NDUFB7, HRNR, UXT, PFDN5, RPL32, SLC25A6, ARPC1B, IL18, RPS8, TRMT112, HDAC5, RPS28, VPS28, NENF, ZNHIT1, CCNI, RPL3,
NOP53, HCFC1R1, PMEPA1, KRT17, ITPA, ITM2C, NDUFA11, SELENOM, RPL4, BAX, TMSB10, RPL31, RPL23, S100A6, RPL30, IFI27L2, COX7C, TRPM2, COX5B, MYL6, TNFRSF12A, FIS1, RPSA, ZNF90, COPE,
FAM89B, RPL7A, GAPDH, BCL7C, DGCR6L, GPX1, MVP, POLR2L, ERGIC3, RPS21, NDUFB11, CUTA, AVPI1, COX8A, PTRHD1, AURKAIP1, RPL37A, MFAP2, ITGB5, TAX1BP3, CD63, RPS14, LAMTOR1, NDUFA13, MT1E,
RPS15A, PSMB3, UBXN1, GNB2, TUFM, CRYAB, APRT, S100A2, PHC2, TMEM219, SLC25A39, MRPL52, ROMO1, TSPO, COX4I1, ALKBH7, ARF5, DDTL, E4F1, DGKD, BTBD2, PNKD, METRN, NDUFS8, POLR2I,
RNF145, RNASEK, ID3, RPS27, YIF1A, LOXL1, RPL27A, MAD2L2, NT5DC2, HMGA1, NPC2, GIPR, PHLDA3, UPP1, MFGE8, TPGS1, NME1-NME2, RABAC1, AGTRAP, PSG4, IFFO1, MGST3, RPP21, SAA2, FTL,
IMPDH2, SMIM29, MYL12B, UNC93B1, KISS1, GADD45GIP1, MIMS2, CHCHD6, CORO7-PAM16, FBLIM1, GET3, PSMG3, TNNI3, VGLL4, SMDT1, METTL26, PPP1CA, BLVRB, PPIB, CATSPER1, NDUFS7, CNPY3, IGFBP7, FBXO32, RALY,
DNAJC4, FAAP20, DPM3, CSNK1E, SUGCT, HRK, JDP2, MCRIP1, NUTF2, CLIC1, APOBEC3B, UBC, MICOS13, SYTL1, ABHD14B, CLEC11A, EIF3L, RPS19, RPL11

Decreased expression (152):
HSPA1A, ACTG1, RRM2, SCD, MSMO1, MTHFD2, TPM1, DHRS2, FDFT1, MTMR4, HNRNPAB, GNB1, JPT1, CHORDC1, DHCR7, HSP90AB1, PCBP1, DNAJC5, HNRNPA2B1, MSL3, HNRNPD, CALU, COTL1, IVNS1ABP, ACTR3,
LAMC2, HACD3, SF3B3, TEX2, SC5D, EWSR1, GLS2, SEMA4B, PRDX3, RAN, INSIG1, CENPA, POTEF, TMSB4X, ST13, TRNAU1AP, TASOR2, TRIP13, TXNDC12, MAGEC1, PLS3, FUBP3, PGAM4, BOLA3, SPARC,
SNX5, MAPRE1, EIF4G2, RBM3, CREBL2, SLBP, CCNE1, VCP, GTF2A2, CALM2, CCDC71, TOP2A, ATP6V1C2, KRT10, MUSK, AKAP12, LPIN1, MTFR2, TOMM5, NUSAP1, MESD, C1QTNF12, SFXN4, LRPAP1, TNPO1,
ERG28, CNOT9, SPAG5, TMEM43, MAGOHB, PSMD8, TFRC, TXNRD1, PSMC3IP, LMBR1, DNAJA1, CLN8, PDSS1, DNAJB1, SGMS1, NPPB, DDIT4, SRSF2, SPAG4, TARDBP, DHX9, ADNP, SPRYD4, HMGCS1, FANCC,
NUP54, HNRNPF, PIGW, PKP2, AP3M2, SLAIN2, DNMT1, ING3, TMEM138, ARPC2, CKAP4, TERF2IP, DONSON, CSTF3, PRAME, FAT1, ARFGAP3, ZC3H15, SET, TRIT1, MICA, FNBP1L, ZNF761, ACLY, PFDN1,
XPO1, FTO, PHGDH, FSTL1, EIF2AK2, KIF23, FKBP4, FTSJ3, EPS15, SGTB, OXSR1, PDIA6, GSE1, SSB, NSUN2, CYB5A, HERPUD1, DPH5, STRBP, RIBC1, EHBP1, PACRGL, LGMN, LRRC4C, CA12,
GLYAT, FAM120B

Gene set: BF-89-QD24_10uM
Dose=10uM (Novartis)
